Perturbed factor: TEAD2 (DataSet_02_033)
Species: Homo sapiens
Database: KnockTF
Method: differential expression after knockdown or knockout of a transcription factor or cofactor; direction is not given

Most changed genes, in the source's order (500):
LSP1, SPOCK1, LY6G6D, ALOX15, DGKI, STAB2, ADAMTS1, PKHD1L1, SH3RF2, LPAR6, DPP6, NRCAM, NAALADL2, CLEC7A, PRTG, ATP6V1G2, ZMAT1, A2M, PLD5, CYP4X1, EML1, MUC17, ANKRD20A4P, DCC, SCG2,
TMEM108, PTPRM, VGLL3, CX3CL1, FAT3, COL17A1, ARNT2, GSTM5, SLC5A9, GNAI1, SEMA3D, RYR2, CACNG7, ACAN, OPRM1, PSD3, NPR1, ADAMTSL1, GDPD4, BMP7, FCGR3B, ENPP2, SLC47A1, PRDM16, DENND2A,
FREM2, DIP2C, ATP4A, BEST3, SH2D4B, PSG4, LY6G6F, TFEC, POU2F3, KCNC2, HMOX1, AMOTL2, RPL31P11, CATSPERB, PAX5, SLC4A4, LOC100240735, MAP2, ATP13A4, SULF1, NCAM1, PARM1, OR6Y1, PHEX, SGCB,
AGBL4, MRGPRG, OR6M1, SPP1, MSH4, NUAK1, UBASH3B, KRT78, SPON1, TMEM151A, CYP46A1, OR1I1, NECAB2, CGB7, C1QTNF1, H4C12, ZNF532, KCNQ2, PAG1, GBP1, LRRN4, PARVG, FBN3, CCDC141, HSF5,
MAP7D2, CTAGE4, LMCD1, RBMS3, TFPI2, GPR142, OR1D2, FSIP1, RASGRF1, B3GAT1, SLC14A1, HEPACAM, SLC38A3, ARHGEF10L, CNTN5, KLRG2, GPHA2, USH2A, NOS1, CLIP4, EFEMP1, NXPH1, JAM2, DPYSL5, PKD1L1,
TUB, NLGN1, WBP2NL, ARMCX4, ZFP57, DIO2, HNRNPCL1, CCDC68, TRPV5, GNAT2, SLCO5A1, PCDH10, ALPK2, NRXN3, PSORS1C1, RNF183, AQP2, OTOP2, ATL1, TFAP2C, BOLL, TMEM174, TG, SALL4, RASL12,
CACNA1C, CTNNA3, PALM2AKAP2, TMEM150C, OR2T29, CTTNBP2, RAET1K, RPPH1, SORL1, OSR1, FAM171B, GRM2, SEMA3E, SIGLEC5, RARRES1, P2RY4, MCF2L, SSX4B, MATN4, CCDC40, DMRTB1, SYT8, OR10K1, PCSK1, ZHX2,
SLC22A25, EBF2, HHIPL2, EPS8, ABCA10, IHO1, FAM20C, LOC153910, C4BPB, MDFI, DLX6, TNC, TRPM3, HTR7, RIC3, SHE, ADCY5, HTR1D, PRSS50, ALDH8A1, BMPER, CHI3L2, MYOF, C1orf210, GNG13,
KCNQ5, ZFP28, CTRC, TLL1, FRMPD1, SIDT1, LIN7A, CUX2, KDR, NOVA1, MKX, TUBA3E, ABCA9, PODN, CCBE1, EFCAB6, SRGAP3, RANBP17, MUC12, TBX15, KANK3, SCNN1A, PDGFRA, ILDR1, SLX1B,
VWA3A, DNAAF8, MOGAT3, TRPM6, SOX7, OR2M4, EPHA1, KMO, LRRC2, CMTM7, RUNX3, CHN2, SAG, SLC22A8, PTPRK, RGL4, HOPX, C9orf50, KCNE1, FMO1, CHRNA4, ITK, KRT17, PPP1R1A, THRSP,
LMOD2, MED12L, SLC6A12, IL12RB1, H4C2, CYP4F2, ESR1, RASGRF2, WDFY4, DSG3, HNF1A, ZMYND15, NR1I2, STXBP5L, PSD2, CA10, HYDIN, MACROD2, STOX2, SLITRK4, NOG, ARSI, MUC6, PCDHA5, BPESC1,
KLK15, VIPR1, RNF125, ZAR1L, F3, ACOT1, C2orf78, SPATA31J1, ZNF415, HOXC11, ADAMTSL3, DCST1, MIR17HG, DYNC2H1, XAGE1B, PIK3R5, CLDN3, DCLK1, SLA, TMEM220, MEIG1, CD300C, OR4Q3, LY6G6C, RGPD5,
KCNIP3, FHOD3, IKZF2, MEFV, CPVL, CD180, OR8S1, KLHDC8A, CD244, CLDN2, PRKD1, FGF8, CES1, GRAMD1B, CLDN14, CRB1, TEAD2, SNRPN, SYNE1, OPRK1, SLC8A3, MMP9, COL20A1, SFTPA1, MAGEA10,
USP6, STK33, SIX3, GPR65, CDH18, HMGA2, CACNA2D1, SH3RF1, TGFA, RAPSN, LOXHD1, DCLK2, PYGO1, C1QTNF4, JAKMIP2, UMODL1, CHST6, TRIML1, MAFB, MYL7, PDGFRB, ULK2, PCOLCE2, RBFOX1, OR4K2,
H1-6, GNLY, GLB1L3, DNAH12, FBXO39, IGSF22, CCDC149, MARCHF11, FOXD4L5, FBXO16, TMEM125, NR5A2, CHST5, CHRNA6, ADAM18, GABRD, OR14J1, ZIM2, CDH15, SULT1A4, RGS18, YBX2, LMO3, GRHL2, ZP2,
MAN1C1, SPTBN5, FNDC7, ZNF827, RSPH10B, UNC5D, NEUROG2, FCGR3A, OR4E2, DCAF4L2, FUT5, SCARA5, FBXL16, HEATR4, DKKL1, CNN3, SHROOM2, FBLIM1, TNFRSF25, DBIL5P2, HLA-L, CRIP3, MEIOC, SCN2A, TMEM130,
PATE2, GPX5, CCNB3, CYP19A1, CHRNB4, UACA, PGM5P2, ALPL, SLC9A9, COL23A1, IL6R, ART3, NRP1, IL13, ITGAL, PHOSPHO1, ARSD, C2orf15, CAPS2, IPCEF1, KLHL4, SULT2A1, PPARGC1A, DDX25, TNNI3K,
MYOT, EPB41L4A, PRRG3, FST, SYCP3, FOXN4, DAAM2, LGSN, PDLIM3, RAB39B, TMEM63C, KLHL30, PKHD1, FOXL1, OR51G2, CXCR2, OR2V2, SCN10A, GPAT2, CYP4F8, THSD4, FAT4, MYH6, PNMA5, LOC440700,
MYCNOS, LILRA4, PLCXD2, CCL5, OSCP1, SYCP2, TFF1, OSBPL1A, RSPH6A, CNTN6, SLIT2, VLDLR, COX7A1, GPR84, TEDDM1, MAP1S, F10, KCNK7, SNCAIP, ASB2, SRPX, SPAM1, SLC19A3, DPEP3, LPP,
CLCN1, STYXL2, PTX4, ADRA2C, ARHGEF4, SLC12A8, RAX, CORIN, SEMA3G, ZNF135, APOA5, GJA9, DDC, ACMSD, PRG3, PLA2G2F, SULF2, INMT, MYO3A, CSF2RB, PGC, BMAL2, CELA2A, MT3, AFF3
